Organism: Homo sapiens
Source: Harmonizome dataset LINCS L1000 CMAP CRISPR Knockout Consensus Signatures
Set type: gene perturbation
Association: gene-gene associations by differential expression of gene A following perturbation of gene B
Measurement: gene expression by L1000 assay

Increased expression (250):
S100A8, KRT23, S100A9, CXCL14, KRT14, IFI27, ATF3, FABP5, KRT5, PITX3, H2AC6, ADM, ANXA1, GADD45A, S100A7, MAP7, SNAI2, GJA1, SERPINB2, TM4SF1, PI3, BAMBI, FABP4, CA2, BBOX1,
AREG, CXCL8, TIMM22, HTRA1, THBS1, PROM1, FMO1, TUBB2A, CD36, HS2ST1, TNFAIP6, CRABP2, SOX9, ADIRF, LCP1, KRT6B, EVI2A, TRIM29, SERPINB5, PDGFD, SGCE, RNASE1, RGS4, KLK6, KLK10,
EFHD1, IFI6, HSPA2, PLAT, SRGN, RGCC, H2BC5, MFAP3L, IFIT3, GOLT1B, CHAC1, KLK5, CEACAM1, PCK1, RSAD2, HSPA1A, SH3GLB1, PLPPR4, PELI1, LCN2, KLK7, AQP3, UPP1, TOX, SCGB2A2,
ECM1, SAT1, DAXX, ARHGEF2, DNAJA3, XIC, PADI2, SERPINI1, TRPS1, PLIN2, ABCA8, SGK1, DCN, RND3, CD59, BCL2A1, CLEC2B, PPP1R15A, DAB2, KRT15, RAPGEF5, S100A12, PTHLH, BEX4, PTK2B,
PPBP, RCAN1, WDR7, LTF, PTGER4, ADAMTS5, SAMSN1, GABRP, KRT6A, PRRG1, MIR22HG, ASPA, MMP9, FCGBP, CLC, KRT16, RNF167, LYPLA1, MAFF, PLS3, KRT17, PLAU, IFIT1, SCGB2A1, SUPV3L1,
PHLDA1, CXADR, SKAP2, NOTCH1, CXCL3, FNDC3B, FOSB, DNAJB9, MNAT1, MARCKS, MAF, HMOX1, ZNF395, SPRR3, RGS1, PMAIP1, LRRC17, ITPKB, CD69, THBS2, RALA, PLBD1, TYRP1, HEY1, YPEL5,
GNG11, IFRD1, YRDC, TPD52, CLIC5, FGF1, RHOBTB1, ADRA2A, GGH, MCL1, H2BC12, ZEB2, EPYC, ABLIM1, CALML3, FST, TIPARP, DYNLL1, RGS2, DOK5, PPIF, KLF4, UBE2L6, LOXL2, CTSD,
DHRS9, GRB7, ANPEP, IL1RN, H1-2, NCALD, ACKR3, RAP1B, LY96, LYPD3, RASGRP3, KRAS, HSPA13, EHF, CYB5R4, ECM2, STC2, ARID4A, CRABP1, SRPX, SPRR1B, MYO1C, CX3CR1, ELF5, GSTM3,
DDX21, TCEAL9, OXTR, FOS, BTG3, MICB, NEU1, TSPO, RRAGD, CEBPB, FAM13B, CRYAB, CFB, LPAR1, S100A2, CD58, FJX1, VTCN1, CHI3L2, DSG3, DEFB1, GATM, S100A14, RTP4, HOMER3,
ISG15, ANGPT1, PTPN7, LHFPL2, KLK8, DNAJC12, IRF1, NIBAN1, SLPI, CXCL1, MT1X, OLFML2A, SFN, SLC39A8, RUNX1, CXCL10, CGRRF1, RPP40, MRPL13, TACSTD2, BEX3, AK4, FAR2, MT1F, NAB1

Decreased expression (250):
RPS4Y1, FIS1, TGM2, EIF1AY, AGR2, KDM5D, NFATC3, TBL1X, MAGED1, NTS, NELL2, CYP1B1, SORD, PCP4, MYO5C, ZBTB18, KANK2, SFTPB, METRN, TFF1, COL4A3, DES, RERE, GRB14, SFTPA2,
CSGALNACT1, CD81, RBM47, TOP2A, NME4, ENPP2, CPS1, ALDH2, PALLD, CST3, CCL19, PAK1, PRKCB, FGG, AKT1, TMX4, LPCAT1, EIF4G1, GLG1, OLFM1, MAOA, KIF20A, GSTT1, ALDH1A1, NR2F2,
PGC, SCGB1A1, TESC, TGFBI, CES1, RBPJ, ALDH3A1, FCER2, LGR4, TTC3, PAN2, FABP6, PTK2, TRIM28, BCLAF1, PAFAH1B1, ACTC1, TIMELESS, NCAPD3, USP13, FXYD6, WFDC2, CD151, HLA-DPA1, MLPH,
RETREG1, ANXA6, GNA11, GOLM1, LTBP2, YBX3, SFTPC, ELP1, ABCC4, SFTPD, GLB1L2, CDK19, SRD5A1, CHKB, TRRAP, IGFBP2, TSPAN13, TRMT5, TFF3, SUN1, RXRA, DDX3Y, CENPF, SORL1, FGA,
DPT, ABCC3, PLA1A, SIRT3, RUFY3, INPP5A, OPN3, USP7, PTCH1, PFKM, FLNA, CD99, CDS1, LMNB2, MLXIP, FOXE1, UBL3, F5, HNRNPA3, CYP2E1, SLIT2, BANK1, ZNF274, TMSB15A, DLGAP5,
IRS2, MSMB, C4BPA, CARM1, HNRNPR, SHTN1, PHB2, EIF2AK2, KIF1B, SNRPA, CRLF1, COQ2, P4HB, SNRNP200, KLK2, FOXM1, HMGB1, DBF4, ITPK1, SMARCC2, PBX1, KIF14, SCNN1A, DGKD, NUCKS1,
TACC3, NKX2-1, LEF1, MAD2L1, DDIT3, GNB2, PRPF19, NXN, THAP9-AS1, GALNT12, NUMA1, SELENBP1, FHL1, BPIFA1, HYOU1, PDIA4, CDC42BPB, PRC1, RAB20, AFF1, RAMP1, PGD, GPX3, ATP8A1, NIPSNAP2,
ICMT, EEF1A2, TBCD, MBOAT7, NEK2, IL27RA, RNPEP, FBXO11, RBPMS, ID1, NBL1, ATP6V0E2, NAAA, ALDH1A2, CUX1, FUCA1, MICU2, FBXO5, SPRED2, CTSH, TCL1A, RCBTB1, LTB, MCM3, ASPM,
TBC1D16, ARG2, TNC, PAX5, ADSL, TBC1D1, PI4KA, AKR1B10, DHRS3, LTBP4, TNS1, MUC5B, SLC37A4, ACACA, SLBP, DIXDC1, MET, HHEX, CHRDL1, SIDT2, UBE2S, ACAD8, SNAP25, TCAF1, CP,
IGF2BP3, ZHX2, HOXA11, EHBP1L1, CBX6, TOP2B, GABBR1, RPA1, MLF2, APMAP, SPG7, CNPY3, PRUNE1, ACSL1, DNTT, PIAS1, NFIC, PLXNB2, SMARCA1, LUC7L3, PAK4, VPREB3, FASN, PTP4A3, AKAP7

Set: CLEC4A
C-type lectin domain family 4, member A. This gene encodes a member of the C-type lectin/C-type lectin-like domain (CTL/CTLD) superfamily. Members of this family share a common protein fold and have diverse functions, such as cell adhesion, cell-cell signalling, glycoprotein turnover, and roles in inflammation and immune response. The encoded type 2 transmembrane protein may play a role in inflammatory and immune response. Multiple transcript variants encoding distinct isoforms have been identified for this gene. This gene is closely linked to other CTL/CTLD superfamily members on chromosome 12p13 in the natural killer gene complex region. [provided by RefSeq, Jul 2008] (NCBI Entrez Gene Database, 50856)
Link: https://ncbi.nlm.nih.gov/gene/50856
